Prestwick-685
Homo sapiens, DSigDB

Evidence: expression signature from Connectivity Map microarrays

Down in HL60 cells (2):
- DHX9 (DExH-box helicase 9)
- LINC00273 (long independently transcribed non-coding RNA 273)

Down in MCF7 cells (1):
- APP (amyloid beta precursor protein)

Up in MCF7 cells (2):
CYP1A1, CYP1B1
